Gene list: VU-0413243-1
Species: Homo sapiens
Database: Enrichr library LINCS L1000 Chem Pert Consensus Sigs
Set type: genes differentially expressed after treatment with a drug or compound
Resource: https://maayanlab.cloud/sigcom-lincs/#/Download

Up-regulated or higher (244):
IGF1, SLC17A3, TIMP3, HDGFL3, EXOC5, CFB, PDGFD, RASGRP3, HMGCR, SOS1, SLC7A9, PLN, C2CD5, HSD17B11, MARCKS, FABP4, TENT5A, ITGBL1, CLEC2B, CEACAM6, DKK2, SSR4, AKR1C3, GALNT6, RPS6KA5,
BICC1, PIK3C2B, PEG10, MCUR1, GREM1, PTPN13, DLG5, FUT8, FAP, TMEM135, FBN1, AQP1, OSBPL10, ZBED2, SCD, GCH1, AK4, SGPP1, ARHGEF3, KCNK5, HOPX, SREBF2, EBP, RRAGC, MFAP5,
PPL, SYT1, TRAM1, ZBTB16, LAPTM4B, DDIT4, KLHL21, MYLK, ENPP2, BBOX1, REL, DCAF10, LZTFL1, SLC34A2, BCL6, DENND1B, HSD17B7, SFRP4, WAC, CHN2, MEIS1, CASP10, SLPI, RAB32, COL15A1,
TNS1, MCOLN1, WT1, CXCL11, TCN1, PCYOX1, OLR1, BCAT1, FHL1, YEATS4, CEACAM1, CORIN, HMGCS1, CDH6, FBLN1, ELANE, RBP4, CCP110, CXCL13, SH3BGRL, FDPS, OLFM4, TUBA4A, EPS8L2, ZNF91,
RBPMS, PIP, SLCO3A1, PRSS8, TAF9B, CETN2, SERPINB5, BHLHE41, GPRC5A, CNN1, ARMCX1, ADIPOQ, LMO3, PDIA3, BCAM, IL18, TM7SF2, INSIG1, PNMA2, EAF2, CGRRF1, STX3, CKS2, BEX4, CLIC2,
CAV1, LSS, KIF5B, PLIN1, FADS2, CXCL14, CYP51A1, FASN, TIMM9, FOLR1, CELSR2, TXNDC9, CCDC86, HLA-B, SUPV3L1, FDFT1, COX7B, RPA3, PTHLH, SQLE, YME1L1, APOD, AKR1C1, RAB21, EPN2,
DAAM1, EVI2A, CRISP3, PFKFB2, GYG2, DPYSL2, TRIB2, TLR4, SERPINF1, SLC1A1, MYH10, IDI1, ADH1B, IFIT3, CEACAM8, ENPP1, ZDHHC11, PCF11, MSMO1, PLEKHA5, CALCRL, RYBP, TNFSF10, SLC38A6, PRG2,
TNKS2, MAGT1, SLC2A5, TYRP1, YWHAB, ANTXR1, DHCR7, DNAJB6, EPCAM, QPRT, CLCA2, GDE1, CTSH, MREG, NSDHL, CHRDL1, TMT1A, LDLR, SCUBE2, INPP4B, MYH11, FADS1, CUBN, LOX, GREB1,
PPP4R3A, CALD1, DEFA4, DIP2C, AZU1, THBS2, TPP1, CCNE2, CLGN, SELENOP, KIF14, PLAT, TGFBR2, RSAD2, PDZK1IP1, CCL8, FMO1, RNASE3, SLC27A2, CLIC5, ITGB4, COL10A1, BASP1, EPYC, CAVIN2,
SLC37A4, HTR2B, THBS1, DHCR24, KANK1, LY96, ENPEP, LASP1, AQP3, CAST, SLC16A1, COL4A5, AMDHD2, ZMYM5, MGAM, OSBPL3, PCK1, S100P, ASPA

Down-regulated or lower (247):
COL9A3, CKAP4, BAALC, GAP43, HMOX1, PTPRZ1, MUC5AC, TNFRSF21, HEY1, HEXB, NID2, SELENOW, HSPA1A, TM4SF1, GSTP1, NQO1, PTPRD, PROCR, CYP39A1, NCAN, TNNT1, PFN2, MT1F, MT1M, ROBO1,
RRP12, TCP1, TMSB15A, SH3BP4, REEP5, RBP1, MTERF3, LY86, DLX2, NAXD, CTH, F12, FUCA1, DNAJA3, VPS28, ATP1B3, CHPT1, NDRG2, GNAI1, TSC22D1, NAMPT, SLC38A1, DIRAS3, CD53, ID1,
ATF3, EPB41L4B, DYNLT1, CD320, COG5, CNOT4, EEF1D, PDGFRA, IFI30, CSRP2, CBS, HLA-DPB1, NSF, KCNJ2, LYZ, CA2, B4GALT6, MYO1F, NUDT4, TLE1, FAM171A1, QPCT, ICAM2, TFPI2, MBTPS1,
ZBTB18, FEZ1, CBLIF, NETO2, WSB2, PRPF4, ATP1A2, CD300A, CRLF1, LTBP3, RND3, CHMP2A, CLNS1A, P3H2, CXCL8, GOLM1, AKR1B10, ITFG1, PLPP2, LAMB1, AKAP9, AQP4, STC2, ITGA5, APOC1,
HAMP, EEF1AKMT3, ASNS, DHRS3, ID3, TCIM, STK10, ANXA1, TBCB, UCK2, CRABP1, ODC1, GPM6B, POLR2I, TMX4, FKBP11, PSD3, MN1, NGRN, TSPAN5, GFAP, EIF5A, GNB2, NME4, USP3,
AGR2, RHOC, PAK1, KYNU, MAP2K5, BMP6, KCTD5, TMEM168, RPS4Y1, FKBP10, TMEM131L, NTS, CHST2, GPX1, UCHL1, DLD, F2RL1, ANKRD46, MT3, DSE, PGF, EIF3H, E2F2, NDRG1, IGSF3,
AHNAK, TNFRSF1A, FSCN1, STK3, SPRR3, CDO1, TGFBI, MDK, NARS2, FXYD5, SELL, S100A8, ENG, FERMT1, PLAC8, PDLIM4, ALDH2, POLG2, TSPO, CRP, SMAD1, ADH1C, SLC16A5, IMPA2, TF,
KRT19, GSTM3, SACS, PFKL, PHF20, VLDLR, CTNND1, HDHD5, HARS2, AUTS2, SATB2, ITGAV, DNAJB1, PIK3CD, VPS16, FPR1, DOCK4, GALNT7, CHI3L2, TPD52L1, GRB14, SDS, PRAME, BOP1, SERPINA3,
ADGRL2, PBX3, JUNB, SMOX, HTATIP2, ABCG1, IDH2, ACTR3B, FOXG1, PPT1, CD34, STEAP1, PLS3, PCOLCE, CNPY3, SLC4A4, KIF5C, COTL1, BLNK, GPR183, CSGALNACT1, TSPAN7, ARF3, SORBS3, TRIP13,
MDFIC, PEG3, LEF1, GNG12, SH3BGRL3, TMEM176A, NUDT11, CHMP4A, LIMCH1, LEFTY1, LAMP5, NCAM1, NPTX2, TBC1D4, PTDSS1, ARHGAP45, MPC1, ITM2C, NES, PLTP, OPN3, ATP8A1
